Organism: Rattus norvegicus
Source: Enrichr library DrugMatrix
Set type: genes differentially expressed in rat or human cells and tissues after a compound
Resource: https://ntp.niehs.nih.gov/drugmatrix/

Up-regulated or higher (306):
Mag, Flt3, Ube2b, Bnip3l, Ltap1, Tpsb2, Popdc2, Arl4a, Adra1b, Spop, Id2, Hbs1l, Ogfrl1, Fkbp5, Cdc50a, Amfr, Adora3, Emc6, Inhbe, Abcb6, Chst12, Cdc25b, Snw1, Igfbp3, Asns,
Gabarap, Foxa3, Ccl5, Gbe1, Mmp14, Mpst, Arpc1b, Baat, Pkn1, Rec114, Lyl1, Nkg7, Stx5, Fech, Smad5, Cirsr, Ip6k1, C2, Lgals3, Wdr45, Mpp1, Arrdc1, Mrfap1, Sh2d3c, Macir,
Aldh3a2, Pgam1, Glod5, Agrn, Tpt1, Kcnt1, Ucp2, Lrrfip1, Gch1, Phospho1, Morc3, Stk10, Tspan8, Med1, Creg1, Ctss, Gldc, Cd44, Med25, Atp6v0b, Os9, Psenen, Cnn2, Pon1, Kdelr2,
Msrb1, Cib1, Cnppd1, Fip1l1, RGD1564906, Dstn, Sptbn1, Ube2r2, Card19, Pdk3, Arap1, Rhoa, Tprg1l, Ltv1, Zfp36, Mgst1, Coxfa4l3, Lrg1, Ehd1, Arhgdib, Xpo7, Rpl6, Pycard, Stt3b, Kmt5a,
Stat3, Laptm5, HIST1H4B, Bcr, Arhgef3, Mocs1, Med10, Lilrb4, Tmem134, Pglyrp1, Txnip, Prr13, Ca2, Lyz2, Ca3, Tnfsf13, Fuca1, Sh3bgrl3, C1qa, Notch1, Gclm, Cd14, Gpx3, Cdr2, Ece1,
Hmga2, Khk, Tacr1, Mkrn1, Bpgm, Hp, Cdipt, Arrb2, Usp3, Diaph1, Anpep, Xdh, Dhrs11, Rab24, Furin, Sert1, Gsta3, Plbd1, Vim, Anp32a, Atosb, Alox5ap, Chst10, Ptpn18, Acaa2,
Lamtor4, Uqcrc2, Ccni, Uqcrh, Nfe2, Hspa5, Tmcc2, Tmem50a, Papss1, Gda, Psmd4, Rnf10, Slc3a2, Jam2, Gss, Septin1, Ttn, Hopx, Svip, RT1-DMb, Adrb2, Sqor, Slc7a7, Oas1k, Rbms2,
Lamtor1, Ybx3, Dhrs1, Bach1, Smox, Fmnl1, Ethe1, Rgs19, Anxa1, Orai1, Arhgap4, C10h17orf58, Lsm5, Tollip, Slc7a9, Capg, Klf6, Lamp1, Fabp4, Wdfy1, Gpsm3, Pcsk7, Atp6ap2, Selenbp1, Nedd4l,
C1qc, Plcl2, Bcas2, C3, Tsc22d4, Tyrobp, Ifngr1, Triobp, Kmt2b, Cblb, Ptafr, Ikzf5, Grn, Cr1l, Skap2, Dgat2, Git2, Abtb1, Isca1, Npy, Ggh, Mthfd2, Vsir, Irf7, Gtpbp2,
Bri3, Per1, Erg, Alox15, Rab27a, Vps51, Bap1, Pecr, Id1, Ctdsp1, Dennd5a, Ypel3, Fam117a, Hmgb2, Hrg, Glul, Gmfg, Ptpn6, Churc1, Ceacam1, LOC120101643, Zfp36l2, Fbxo9, Tcp11l2, Snx3,
Pacsin2, Map4k2, Ccdc12, Cdc42, Ccl6, Bud31, Ctsf, Ubl3, Lcp1, A2m, Rab11a, Araf, S100a9, Orm1, Prdx2, Ccdc126, Lcn2, Ppp1r18, LOC120102456, Itgb2, Smap2, Zfp469, Septin9, Fcgrt, Ier2,
Prex1, Txn1, Sft2d2, Mmp9, Notch2, Rbm8a, Pip4k2a, Sirt2, Icam2, Adam15, Atp5mf, Rhog, Memo1, Sort1, Calcoco1, Eif4ebp1, Arfgef1, Mgat3, C1qb, Rsad2, Taldo1, Alas2, Rnaset2, Rab8b, Rnf130,
Stmp1, Rpia, Cebpd, Rcor1, Cstb, Cpne3

Down-regulated or lower (294):
Abcb10, Acp5, Actl6a, Acyp1, Adprs, Akap12, Akr1a1, Akt2, Alad, Ankrd10, Anp32e, Ap2m1, Arhgap11a, Arl5c, Atad1, Atad2, Atp1b3, Atp5f1a, Atp5f1d, Atp5mc2, Atp5mc3, Atp5pb, B3GNT1, Baz1b, Bcar3,
Blk, Bloc1s2, Bzw1, C1h11orf58, C1qbp, Calm2, Cavin2, Cbln2, Ccna2, Cd320, Cd37, Cd74, Cdc45, Cdip1, Cdk1, Cdkn2c, Cdv3l1, Cenpt, Cert1, Cfl1, Cggbp1, Chd3, Ckap5, Cltc, Cmpk1,
Cmtm7, Cndp1, Cnp, Cnpy3, Col1a1, Copa, Cops4, Cox7b, Cs, Csrp1, Ctbp1, Ctsz, Cxcl12, Cxxc5, Cyb561a3, Cycs, Dazap1, Dctpp1, Ddx1, Ddx54, Dek, Dnajc9, Dot1l, Dpp4, Dus1l,
Dusp2, Dut, Ebf1, Eif2s1, Eif4a1, Eif5, Etf1, Fam76a, Farsb, Fbl, Fcmr, Fcna, Fcnb, Fem1b, Fermt3, Fgl2, Fhl1, Flna, Fmnl3, Fnbp4, Fth1, Gars1, Gatad1, Ghdc, Glcci1,
Grk2, Gspt1, Gsta2, Gypc, H2ax, H2az2, Hdac1, Hipk1, Hk1, Hmgb1, Hmgn1, Hmgn3, Hnrnpa1, Hnrnpf, Hnrnpk, Hnrnpm, Hprt1, Hspa8, Hspe1, Idh3g, Igfbp5, Il2rg, Incenp, Ints14, Jchain,
Katnbl1, Kcna2, Kgd4, Kif15, Kifc1, Pnp, Kntc1, Lbr, Ldha, Ldhal1, Lgals3bp, Lig1, Lig4, Lmo4, LOC366772, LOC685548, Lsm14a, Lsp1, Marcksl1, Mcm4, Minpp1, Mki67, Mrpl28, Mrps5, Mxd3,
Mybl2, Myh9, Nap1l1, Nap1l4, Ncaph2, Ndufb8, Nedd4, Cbfb, Nid2, Nnt, Nop53, Npm1, Nudt16l1, Nudt21, Nxt1, Ola1, Osbpl9, Oxa1l, P4hb, Pabir1, Pacc1, Padi3, Pan3, Pcbp1, Pcna,
Pcolce, Pgls, Pkib, Pklr, Plac8, Pld2, Pnrc2, Ppp1cc, Prc1, Prdx1, Prg2, Prph, Prps1, Psma1, Psma4, Psmb3, Psmb7, Psmc2, Psmd3, Ptp4a3, Ptpn11, Puf60, Rack1, Rai14, Raly,
Ran, Rasa3, Rb1, Rbbp7, Rbm3, Rbm39, RBMXRT, Rexo2, Rfc3, RGD1561181, RGD1563521, Rnps1, Rpl10, Rpl10a, Rpl12, Rpl23, Rpl29, Rpl32, Rpl39, Rps10, Rps11, Rps15, Rps17, Rps19, Rps20,
Rps3a, Rps6, Rpsa, Rrm1, Rrp7a, RT1-Da, S100a4, Sae1, Sdhb, Sec23b, Selenof, Selenop, Sephs1, Septin5, Serbp1, Serf2, Serp1, Setd1a, Sf3b2, Sf3b3, Sfpq, Sit1, Slc16a1, Slc6a18, Snrpb,
Snrpel1, Snx5, Sod1, Sparc, Spc24, Spcs3, Srd5a3, Srgn, Srsf11, Srsf5, St3gal6, Stmn1, Stradb, Sub1, Supt16h, Syk, Tarbp2, Tardbp, Tbca, Tcp1, Tfrc, Timm13, Tln1, Tlnrd1, Tmem14c,
Tmpo, Tnc, Tpm4, Tram1, Trim28, Trir, Tspan3, Ttyh3, Tubb4b, Tubb5, Uba2, Ubl4a, Ubqln1, Ubr7, Urod, Usp5, Vdac3, Vwf, Ywhah

Gene set: Clobetasol Propionate-17 mg/kg in Corn Oil-Rat-Bone marrow-3d
